Organism: Homo sapiens
Source: Harmonizome dataset NIBR DRUG-seq U2OS MoA Box Gene Expression Profiles
Set type: drug perturbation
Association: gene-drug perturbation associations by differential expression of gene following drug perturbation
Measurement: gene expression by RNA-seq

Increased expression (1):
- SNU13 (small nuclear ribonucleoprotein 13)

Decreased expression (2):
- COPZ2 (coat protein complex I subunit zeta 2)
- DKK3 (dickkopf Wnt signaling pathway inhibitor 3)

Gene list: BE-16-VM54_0.01uM
Dose=0.01uM, Carbidopa, Dopa decarboxylase inhibitor targeting DDC (Novartis, 34359)
Link: https://pubchem.ncbi.nlm.nih.gov/compound/34359
